Gene list: Valproic Acid-235 mg/kg in Water-Rat-Liver-5d
Species: Rattus norvegicus
Database: Enrichr library DrugMatrix
Set type: genes differentially expressed in rat or human cells and tissues after a compound
Resource: https://ntp.niehs.nih.gov/drugmatrix/

Up-regulated or higher (319):
Arg1, Rrp7a, Glyatl2, Rai14, Ndufb8, Vps51, Ypel3, Slc6a18, Serpina10, Pemt, Flna, Rpl32, Asic3, Pcna, Vamp4, Adam10, Ebf1, Aox1, Tsku, Cyp2a2, Nr0b2, Baat, Trnt1, Gpx3, Mapk14,
Asgr2, Faap24, Nrbp2, Serpini2, Mbd3, Fhl2, Chrna1, Katnbl1, Chst10, Iah1, Yrdc, Syt11, Orm1, Mgat3, Gsta3, Arhgap8, Zfp354a, Fmc1, Cdc45, Psme1, Slc10a1, Srrm2, Cpn1, Adora1, Ncoa3,
Gdf15, Hsd17b10, Col5a3, Cstb, Apoe, Pklr, Apoc1, Vps33b, Slc7a7, Mcee, G0s2, Pola2, Banf1, Trappc6a, Stmp1, Tmem205, Gadd45a, Prdx4, Usp2, Prpsap2, Serpina3m, Anapc2, Prodh2, Setd1a, Abi1,
Id3, Uox, Polr2i, Unc5a, Adh4, Sdf2l1, Gss, Sar1b, Gfra3, Pbld1, Rpl18, Musk, Psmd13, Ap2b1, Papss1, Txn1, Nupr1, Acox2, Thpol1, Pld2, Stat2, Mat2b, Kcna2, Gphn, Grik5,
Apobec1, Cyp7a1, Prdx1, Cyb5a, Tpsb2, Bacc1, Hspb3, Ace, Rnls, Ube2b, Marchf9, Folr1, Msrb1, Cd302, Prkd3, Pabir1, Tnf, Gldc, Cyp17a1, Stx1b, Slc22a7, Tst, Vdr, Tat, Gpha2,
Alas1, Atad2, Gzma, Cfap126, Ces1c, Enpp2, Myo9a, Kmt2b, Mrps5, Ptpn7, Slc7a9, Gorasp1, Hmga2, Nipsnap1, Ostf1, Ceacam9, Klc4, Capn15, Sparc, Dhrs1, Cyp1a2, Fth1, Nptxr, Numb, Creb1,
Psmd11, Gsta2, Smad5, Dusp2, Tacr1, Ptgis, Adra1d, Adra2b, Ccr5, Aanat, Inpp5b, Pkd2, Bsg, Gys2, Pom121, Zfp787, Perp, Cyp2c6, Tbca, Adh1c, Mobp, Urah, Mgat1, Cisd3, Eef1b2,
Amacr, Atp7b, Gpr12, Leng9, Slc2a2, Tln2, Cpb2, Hsd17b2, Dao, Scn4a, Col18a1, Olr1, Isg20l1, Ephx2, Ptgr1, Ang, Sdc2, Slurp1, Foxa3, Lage3, Atp5f1c, Cyp3a18, Tpt1, Dus1l, Ppp4r3a,
Myd88, Use1, Sh2b1, Rest, Pth2r, C9, Ppm1f, Fkbp1a, Gstp1, Amfr, Rab43, Gatad2b, Apoa1, Ugp2, Cyp1a1, Grpr, Cops9, Rpl39, Lamtor1, Psmb3, Slc4a1, Adra1b, Gnmt, Haao, Cyp1b1,
B3gnt7, Mgmt, Pcsk7, Trap1, Tnfrsf11b, Hpn, Aipl1, Hand1, Nedd8, Alb, Fmo1, Gpr176, Odc1, Muc17, Cox14, Rps15, P2rx2, Cox7b, Ywhag, Cmc1, Ugt2b15, Rpl6, Peli1, Arf5, Cyp2e1,
Atp6v1c1, Atp1a3, Tmt1a, Sds, Acaa1b, Shmt2, Slc7a12, Alad, Naxe, Pnck, Pcyt1a, Ciao2a, Ces1e, Mtarc2, Selenop, Ttn, Grm7, Tmem218, Spon2, Sars1, Rps17, Slc17a5, Acp3, Lamp1, Mfsd2a,
RT1-Da, Slc14a2, Emc6, Grhpr, Bri3, Pgap6, Dapk1, Micu2, Zp3, Zfp280d, Ibsp, Zranb3, Khk, Hprt1, Slk, Apoa2, Pnp, Lrp1, Slpi, Abtb2, Alpk3, Rps11, Hspa8, Nradd, Acadvl,
Cpt1a, Tnfsf12, Hp, Ghdc, Ccng1, Mag, Glod5, Cnn3, Wfdc2, Capn9, Crmp1, Cox17, Mgst1, Plau, Mat1a, Klkb1, Sstr2, Vps29, S100b

Down-regulated or lower (281):
Aadac, Acaa2, Acadl, Acads, Acly, Acsl1, Adi1, Adipor2, Adora3, Adtrp, Ahcy, Akr1a1, Akr1c14, Akr1d1, Alcam, Ankrd13c, Apcs, Apoa5, Asgr1, Atp2b1, Atp5f1a, Atp5f1d, Atp5mc1, Atp5mc3, Atp5pb,
Atp5po, Atp6ap2, Avpr1a, Babam2, Bcap31, C17h6orf62-ps1, C1qa, C1qbp, C2, C4bpb, C5l1, Ca3, Calm2, Canx, Carhsp1, Cbs, Ccl6, Ccnt2, Cdc50a, Cdo1, Cela1, Cept1, Cfl1, Cideb, Clpx,
Cmpk1, Comt, Copz1, Cox5a, Cp, Crem, Crot, Csad, Csrp1, Cth, Ctsc, Cul3, Cxxc5, Cycs, Cyp2c22, Dcxr, Ddc, Ddx6, Depp1, Dgat2, Dhtkd1, Diaph1, Dmgdh, Dram2, Dstn,
Dync1i2, Dyrk2, Ebp, Eef2, Egfr, Ei24, Ethe1, F10, Fabp1, Fads1, Fam162a, Fasn, Fetub, Fmo3, Fmo5, Fyttd1, G6pc1, Gamt, Gars1, Gbe1, Gc, Gckr, Gdi2, Gjb1, Gk,
Gls2, Glul, Hadh, Hao2, Havcr1, Hibadh, Hmgn1, Hnrnpm, Hrg, Hsd17b6, HSD3B, Hspa5, Hspe1, Icam1, Id2, Immt, Insig2, Irf2bpl, Isca2, Itih3, Itih4, Kynu, Lamp2, Lamtor2, Lcat,
Ldha, Ldhal1, Lhpp, Litaf, Lman1, LOC120101643, Macroh2a1, Mal2, Maob, Map2k5, Marchf6, Mbl1, Mdh2, Mpnd, Mrpl15, Mrpl18, Mst1, Mxd4, Ncl-ps1, Ndufa5, Ndufb10, Nedd4, Nfe2l2, Nfib, Ninj1,
Nipsnap3a, Nit2, Nme2, Notch2, Nr1i2, Nrep, Nsdhl, Nt5e, Nudt4, Oaf, Osgin1, Otc, P4hb, Pacc1, Papss2, Pcbp1, Pdia3, Pdia5, Pgam1, Pgk1, Pgrmc1, Pgrmc2, Phb2, Pigr, Pkdcc,
Plbd2, Plg, Pmvk, Pnrc1, Pon2, Popdc2, Ppa1, Ppp1r3c, Prph, Psma1, Psma4, Psma5, Psma6, Psmc1, Psmd2, Psme2, Ptcd3, Pttg1ip, Pxmp4, Rab5if, Rack1, Rad23b, Raly, Rbbp7, Rbp1,
Rcbtb2, Retsat, RGD1561181, RGD1563521, RGD1564906, RGD1565157, Rnase4, Rnasek, Rnf130, Rpl10, Rpl10a, Rpl12, Rpl23, Rpp14, Rps19, Rps20, Rps3a, Rps6, Rps8, Rpsa, Sc5d, Scarb1, Sdf4, Sdhd, Secisbp2l,
Selenof, Serpina3c, Serpina3n, Serpind1, Sigmar1, Slc16a1, Slc22a1, Slc25a30, Slc38a4, Slc39a8, Slc6a13, Smim14, Smpd1, Snx3, Son, Ssr2, St3gal6, Stac3, Stap2, Stard10, Stat3, Stt3b, Sult1e1, Sult2a1, Sumo3,
Sypl1, Tars1, Tcp1, Tgoln2, Timm23, Tm4sf4, Tmbim6, Tmed2, Tmed7, Tmed9, Tmem97, Tram1, Trappc13, Tsc22d1, Tsen34, Ttc13, Tubb4b, Uba2, Ubl3, Ugdh, Uqcrc2, Uqcrh, Vdac3, Vegfa, Vmp1,
Vtn, Xpo7, Zc3h15-ps3, Zfand6, Zfp36l1, Znrf1
